# BRD-A90643929_-666_A375_6.0_h_10.0_um

Organism: Homo sapiens
Source: Harmonizome dataset LINCS L1000 CMAP Signatures of Differentially Expressed Genes for Small Molecules
Set type: small molecule perturbation
Association: gene-small molecule associations by differential expression of gene following small molecule perturbation
Measurement: gene expression by L1000 assay

Increased expression (66):
1060P11.3, AARS1, ARG2, ARHGEF2, ASNS, ATF3, ATF4, CARS1, CCNG2, CHAC1, CHIC2, CLGN, CPM, CST1, CTSK, DDIT3, DDIT4, DUSP6, EAF2, ECM1, F13A1, FCER1A, FN1, GABRP, GARS1,
GDF15, H2BC8, HERPUD1, HSPA5, IRAG2, ISG20, KRT23, MAN1A1, MAP1LC3B, MAP7, MMP11, MMP7, NT5E, NTRK2, PCK2, PDGFRA, PDGFRL, PHLDA1, PLAU, PMAIP1, PRKACB, PROM1, PTGER4, PTGS2, RGCC,
SAT1, SFRP4, SLC38A1, SLC38A2, SLC7A11, SLCO4A1, SQSTM1, TFAP2A, TIPARP, TRIB3, TRIM2, TRPS1, UFM1, VTCN1, XBP1, ZNF652

Decreased expression (27):
- ASCL1 (achaete-scute family bHLH transcription factor 1)
- BST2 (bone marrow stromal cell antigen 2)
- CAV1 (caveolin 1)
- CAV2 (caveolin 2)
- CCND1 (cyclin D1)
- CNPY3 (canopy FGF signaling regulator 3)
- EFNB2 (ephrin B2)
- GALNT6 (polypeptide N-acetylgalactosaminyltransferase 6)
- HAPLN1 (hyaluronan and proteoglycan link protein 1)
- HSPB8 (heat shock protein family B (small) member 8)
- IGFBP2 (insulin like growth factor binding protein 2)
- LY6D (lymphocyte antigen 6 family member D)
- MAN2B1 (mannosidase alpha class 2B member 1)
- MARCKS (myristoylated alanine rich protein kinase C substrate)
- NACC2 (NACC family member 2)
- PLAC8 (placenta associated 8)
- PTGES (prostaglandin E synthase)
- SCEL (sciellin)
- SELL (selectin L)
- SH3BP4 (SH3 domain binding protein 4)
- SOX11 (SRY-box transcription factor 11)
- TGM2 (transglutaminase 2)
- TNC (tenascin C)
- TNS1 (tensin 1)
- TREM1 (triggering receptor expressed on myeloid cells 1)
- ZBTB18 (zinc finger and BTB domain containing 18)
- ZDHHC6 (zDHHC palmitoyltransferase 6)
